# BRD-K69840642_HDAC6 inhibitor ISOX_HCC515_24.0_h_10.0_um

Organism: Homo sapiens
Source: Harmonizome dataset LINCS L1000 CMAP Signatures of Differentially Expressed Genes for Small Molecules
Set type: small molecule perturbation
Association: gene-small molecule associations by differential expression of gene following small molecule perturbation
Measurement: gene expression by L1000 assay

Increased expression (139):
- 1060P11.3
- AAMDC (adipogenesis associated Mth938 domain containing)
- ACKR3 (atypical chemokine receptor 3)
- ADCY9 (adenylate cyclase 9)
- AKR1B10 (aldo-keto reductase family 1 member B10)
- ALDOC (aldolase, fructose-bisphosphate C)
- ARHGAP29 (Rho GTPase activating protein 29)
- ARL3 (ARF like GTPase 3)
- ASMTL (acetylserotonin O-methyltransferase like)
- ASPH (aspartate beta-hydroxylase)
- ATP10D (ATPase phospholipid transporting 10D (putative))
- ATP2B4 (ATPase plasma membrane Ca2+ transporting 4)
- ATP6V1D (ATPase H+ transporting V1 subunit D)
- ATP6V1G1 (ATPase H+ transporting V1 subunit G1)
- ATXN1 (ataxin 1)
- CAP1 (cyclase associated actin cytoskeleton regulatory protein 1)
- CCNG2 (cyclin G2)
- CD24 (CD24 molecule)
- CD9 (CD9 molecule)
- CDH1 (cadherin 1)
- CPD (carboxypeptidase D)
- CPVL (carboxypeptidase vitellogenic like)
- CYB5R1 (cytochrome b5 reductase 1)
- CYFIP2 (cytoplasmic FMR1 interacting protein 2)
- DHRS2 (dehydrogenase/reductase 2)
- ELOB (elongin B)
- ENAH (ENAH actin regulator)
- EPPK1 (epiplakin 1)
- EZR (ezrin)
- FADS3 (fatty acid desaturase 3)
- FAM117A (family with sequence similarity 117 member A)
- FKBP1B (FKBP prolyl isomerase 1B)
- FN1 (fibronectin 1)
- FOXO4 (forkhead box O4)
- G6PD (glucose-6-phosphate dehydrogenase)
- GABARAPL2 (GABA type A receptor associated protein like 2)
- GDPD5 (glycerophosphodiester phosphodiesterase domain containing 5)
- GLRX (glutaredoxin)
- GM2A (ganglioside GM2 activator)
- GNAI2 (G protein subunit alpha i2)
- GPR137B (G protein-coupled receptor 137B)
- GSDMB (gasdermin B)
- GSN (gelsolin)
- GSTA1 (glutathione S-transferase alpha 1)
- H1-2 (H1.2 linker histone, cluster member)
- H2AC6 (H2A clustered histone 6)
- H3C10 (H3 clustered histone 10)
- HECA (HECA ribonucleoprotein granule regulator)
- HMGCS1 (3-hydroxy-3-methylglutaryl-CoA synthase 1)
- HMOX1 (heme oxygenase 1)
- HSP90B1 (heat shock protein 90 beta family member 1)
- ID2 (inhibitor of DNA binding 2)
- IDI1 (isopentenyl-diphosphate delta isomerase 1)
- IFI27 (interferon alpha inducible protein 27)
- IFI6 (interferon alpha inducible protein 6)
- IFIT1 (interferon induced protein with tetratricopeptide repeats 1)
- IGFBP5 (insulin like growth factor binding protein 5)
- INSR (insulin receptor)
- JARID2 (jumonji and AT-rich interaction domain containing 2)
- KLHL24 (kelch like family member 24)
- LBH (LBH regulator of Wnt signaling pathway)
- LGMN (legumain)
- LGR4 (leucine rich repeat containing G protein-coupled receptor 4)
- LIPA (lipase A, lysosomal acid type)
- LPIN1 (lipin 1)
- MAN1A1 (mannosidase alpha class 1A member 1)
- MAN2B1 (mannosidase alpha class 2B member 1)
- MAP1LC3B (microtubule associated protein 1 light chain 3 beta)
- MAPRE2 (microtubule associated protein RP/EB family member 2)
- MIR22HG (MIR22 host gene)
- MMP9 (matrix metallopeptidase 9)
- MSMO1 (methylsterol monooxygenase 1)
- MTSS1 (MTSS I-BAR domain containing 1)
- MXI1 (MAX interactor 1, dimerization protein)
- MXRA7 (matrix remodeling associated 7)
- NCAM1 (neural cell adhesion molecule 1)
- NDRG1 (N-myc downstream regulated 1)
- NEAT1 (nuclear paraspeckle assembly transcript 1)
- NEU1 (neuraminidase 1)
- NMT2 (N-myristoyltransferase 2)
- NPC1 (NPC intracellular cholesterol transporter 1)
- OLFML2A (olfactomedin like 2A)
- OPN3 (opsin 3)
- OSR2 (odd-skipped related transciption factor 2)
- PALLD (palladin, cytoskeletal associated protein)
- PBXIP1 (PBX homeobox interacting protein 1)
- PCSK1N (proprotein convertase subtilisin/kexin type 1 inhibitor)
- PEG10 (paternally expressed 10)
- PEG3 (paternally expressed 3)
- PIK3R3 (phosphoinositide-3-kinase regulatory subunit 3)
- PLA2G15 (phospholipase A2 group XV)
- PLAU (plasminogen activator, urokinase)
- POLG2 (DNA polymerase gamma 2, accessory subunit)
- PRAF2 (PRA1 domain family member 2)
- PRG2 (proteoglycan 2, pro eosinophil major basic protein)
- PRKACA (protein kinase cAMP-activated catalytic subunit alpha)
- PSAP (prosaposin)
- PTGER4 (prostaglandin E receptor 4)
- RAB11FIP1 (RAB11 family interacting protein 1)
- RAB31 (RAB31, member RAS oncogene family)
- RABAC1 (Rab acceptor 1)
- RAP1GAP (RAP1 GTPase activating protein)
- RAP2A (RAP2A, member of RAS oncogene family)
- RNF128 (ring finger protein 128)
- S100A8 (S100 calcium binding protein A8)
- S100P (S100 calcium binding protein P)
- SAT1 (spermidine/spermine N1-acetyltransferase 1)
- SCPEP1 (serine carboxypeptidase 1)
- SERINC3 (serine incorporator 3)
- SERPINI1 (serpin family I member 1)
- SGCE (sarcoglycan epsilon)
- SH3BGRL3 (SH3 domain binding glutamate rich protein like 3)
- SNN (stannin)
- SPINK2 (serine peptidase inhibitor Kazal type 2)
- SSR3 (signal sequence receptor subunit 3)
- ST3GAL5 (ST3 beta-galactoside alpha-2,3-sialyltransferase 5)
- STX7 (syntaxin 7)
- STXBP1 (syntaxin binding protein 1)
- SULT1C2 (sulfotransferase family 1C member 2)
- TAX1BP1 (Tax1 binding protein 1)
- TBXA2R (thromboxane A2 receptor)
- TIMP3 (TIMP metallopeptidase inhibitor 3)
- TIPARP (TCDD inducible poly(ADP-ribose) polymerase)
- TM7SF2 (transmembrane 7 superfamily member 2)
- TNFRSF21 (TNF receptor superfamily member 21)
- TPP1 (tripeptidyl peptidase 1)
- TPST2 (tyrosylprotein sulfotransferase 2)
- TSPAN7 (tetraspanin 7)
- TUBB2A (tubulin beta 2A class IIa)
- TUBB2B (tubulin beta 2B class IIb)
- TXNIP (thioredoxin interacting protein)
- UBE2L6 (ubiquitin conjugating enzyme E2 L6)
- UBL3 (ubiquitin like 3)
- UBL5 (ubiquitin like 5)
- UCHL1 (ubiquitin C-terminal hydrolase L1)
- WIPI1 (WD repeat domain, phosphoinositide interacting 1)
- YPEL5 (yippee like 5)
- ZNF277 (zinc finger protein 277)
- ZNF91 (zinc finger protein 91)

Decreased expression (239):
IFI16, TFDP1, ASPM, YWHAE, TYMS, MCM3, KIF15, TP53, MAD2L1, TFPI2, CCNB2, NSMAF, DUT, MUC1, PARP2, SFN, PLAGL1, KIF18B, OIP5, DNMT1, SFTPA2, MKI67, EIF4A1, TM4SF1, SHCBP1,
CDK2AP1, FAM111A, MCM5, HNRNPAB, PRC1, FEN1, PCNA, MCM7, FOXM1, SPAG5, MAFF, SERPINA1, NMI, EMG1, TMPO, TOP2A, CCNA2, LPL, XBP1, KIF23, GINS2, HOXB7, ENOSF1, EIF5, APOBEC3B,
ANP32B, PFAS, SPR, LMNB1, KRT18, TFF3, BCLAF1, RAD51AP1, BAZ1A, GTSE1, C1R, RARRES1, TK1, PCLAF, CCNB1, RAD51, RBMX, TPX2, RXYLT1, CDC6, VAV3, MYBL2, USP1, FANCI, ADI1,
FBXO5, TMF1, CDCA3, SMC4, SLC5A6, TEAD4, KEAP1, CENPF, HMGA1, HOXB2, POLE2, CDK1, NUSAP1, CEP55, KIF4A, COL4A2, FHL2, RRM2, WIF1, HMMR, SORBS3, PLK1, SPC25, NKX3-1, IGL,
RCN1, SPRY2, PRPS2, MYC, SREK1, KIF2C, TRIP13, RNF138, MTHFD2, TNFAIP2, COPS7A, CEBPD, CDC45, KIF20A, HMGB2, GINS3, C1QBP, GINS1, COPS3, PMP22, SRSF3, ECT2, CCL2, DSCC1, NOP2,
ATF5, ANXA3, PBK, LTF, PSMB8, PIP, SERPING1, TRMT5, DLGAP5, TNFAIP6, TTK, CXCL8, TIMELESS, CXCL2, SLC39A8, SLC7A1, CDKN2C, KLF4, MCM4, MCM6, COL4A1, C1S, NBN, HP, DCTD,
KIF14, AURKB, DBF4, S100A2, DHFR, SLC25A15, NDC80, AURKA, STEAP1, NFKB1, TLCD3A, RRM1, HMGB1, DDX39A, KLK11, H2AX, MCM10, RACGAP1, DNAJC9, SUV39H1, TACC3, EFS, DKC1, YBX3, FOSL1,
BUB1, SRSF7, CTPS1, JADE2, SPDEF, NCAPG, RBM3, FANCL, NOP16, CENPA, SMC2, BIRC5, TSPAN8, ST7, GEMIN4, LMNB2, ZWINT, HDGFL3, CHEK1, RPIA, MUC5B, RFC3, ALDH3A1, JCHAIN, MOCOS,
LSM6, MCM2, CENPE, EXO1, CCND1, MSLN, CENPU, NEK2, ESPL1, CFI, KLK10, GSAP, IGFBP7, COMT, DDX3Y, CENPN, CDCA8, HSD17B11, DTL, NCAPH, ANXA1, CDC20, STIL, MTHFD1, SLCO1B3,
SLC19A1, CKS1B, HGSNAT, FMO2, CDC25A, HJURP, PLK4, H2AZ1, IRAK1, PIMREG, NNMT, IDO1, KIF11, NSD2
